Set: Genes Up-Regulated In Expression In R6/1 HD Mice GSE59571
Species: Homo sapiens
Database: Enrichr library HDSigDB Human 2021
Study: GSE59571
Set type: gene signatures collected for Huntington's disease research
Resource: https://www.hdinhd.org/

Genes (367):
HEPACAM, CDKL1, SPHK2, NUDT12, CDC42EP1, SLC2A10, CCAR1, TMUB1, HOOK2, COX16, CDC50B, PCDHB3, RCOR2, STX12, TAF15, ZNF7, BAG3, PAX6, TP53, ATAD2B, LBX1, ECE2, SPATA1, CWC27, EGF,
SSX6P, VAT1, FADD, GREB1, TTN, SSX5, FKBP14, PCDH20, LRRN3, FGD3, EHD4, HOXB6, ARRDC1, TCEAL5, MYH13, H3C14, ITGAV, ZNF618, NFYC, RGS19, TMEM86B, POLA2, NOP14, ASAP3, POU4F1,
DDX21, GREB1L, CDCA2, FAIM, NKX2-3, DHRS4, CPOX, PARP8, AHI1, SNRNP48, SUMF2, PCDHB11, SPACA6, CLEC4E, CMSS1, CLRN2, NPY1R, UGT2B11, TLX1, KIF26B, SFMBT2, BARHL1, SPMIP11, MEOX2, BAG2,
HOXC4, AGBL4, PCDH19, AIPL1, METTL8, TRMT2B, SPR, PRR22, DCHS1, TMEM278, CATSPERT, DHX37, KIF7, SPATA9, IRX4, RRM2B, NELFB, PITX2, KLF14, CKS2, RTN4IP1, GAB2, CEP120, CNPY4, RUMY2,
GPBAR1, INSYN2B, SSX9P, SMIM24, USP41P, MORC4, ELP4, RFX6, LTO1, XRCC2, BNIP2, IRGM, TCEAL3, DDX3X, SLITRK6, DUOXA2, TWIST1, MGAT4C, TMEM254, GMDS, CLDND2, RUMY4, RUMY3, PCDHB12, PCDHB2,
ZNF692, CAND2, SOX14, MACROD1, CHTF18, SSX4B, GTF2A1, IGSF10, EFCAB5, SIM2, SHISA3, ULBP3, DPYD, SIMC1, TAOK3, WIZ, FCHSD1, RAB9B, ECT2, RBM11, MCM6, TAS1R2, DUSP15, PRRT1B, MYL6B,
DCDC2, MYBL1, TCFL5, CD248, CAST, UGT2B7, TJAP1, N4BP2, TOX3, APPBP2, TRIM17, PCBD2, EPB41L4B, STAT1, WDR76, PRPS1, NPR2, SSX8P, PROX1, PCDHB14, PCDHB4, TMPRSS3, GPRASP2, FAT1, ERMARD,
CSF2RA, WDR41, SNX12, ELAC1, ASL, TMCC3, ANXA9, IL17RB, COL9A2, CYP4F22, TCP11L1, SKOR1, USPL1, C2CD4A, CBX4, CNTRL, GALNT6, PRR19, PPP3R2, CEP192, ADGRG2, CYP4A22, NACAD, ZCCHC3, CHD3,
TESPA1, UGT2B4, CCDC138, GTF3C6, GUCY2F, ACTR5, HOXD8, AFMID, SELENON, LCTL, DDX3Y, SPAG4, DGKA, KIAA0825, EPO, FAM219B, WDR5B, BAIAP3, CEP97, SAMD14, MRGPRE, RETNLB, UGT2B28, IFI44, SSX1,
CDC25A, TSC22D2, TNNT2, PSME1, GAA, DHRS4L2, SSX4, RHNO1, UPK3B, PHLPP2, USP18, PPL, RPL3, HAP1, PLXNB3, IRF7, GRB10, HOXA6, LRRC72, CEP164, SOX10, PRUNE1, DRC4, HOXC6, TCERG1,
GLDN, RECQL4, BEX3, GALNS, ZNF367, PSMD3, LDHC, GJB4, ANKRD45, CUL7, PARP12, H3C13, NFE2L3, BARX1, CLEC4D, CCR1, CD3G, BBX, CYP4A11, CDC20, CCDC77, RAB39A, IRX5, DTX3L, H3C15,
CLN3, PCNX4, LCN8, NKPD1, SSX3, SCRN2, PARP14, SUV39H1, HPGD, ABCA7, SSX2B, SEMA3D, KLHL1, PLCZ1, CFAP184, APELA, MARCKSL1, HOXC5, SPAG5, POGLUT3, NAGK, DUSP16, TTC39A, MAGEL2, ZC3HAV1,
VWDE, CNNM3, IL12RB1, DMBX1, SSX2, PRSS46P, OTUD7B, LHFPL5, GPR161, NFAM1, PPP1R13L, PHYH, FLNC, NFYA, PYGO1, OASL2P, PLXNA3, SSX7, KLHL20, CYP17A1, NCAPG, PRR14, COL6A2, NFATC3, ASB16,
PAX2, PLA2G4A, PLD6, GAB4, ALDH9A1, TPX2, UGT2B10, GSTO1, MFN1, PCDHB5, HS3ST1, DHRS4L1, NUDT6, SCN9A, VWA5A, LAD1, SIGLEC15, AGL, UGT2B17, MAP3K20, ITGAX, CYS1, SLC39A6, NKX6-1, GGACT,
GPRASP1, GTSE1, C2CD4B, PLA2G10, ULBP1, POLR2A, EIF2AK2, SMOC1, RUMY1, TENT5B, ARMCX5-GPRASP2, RPS6KA6, CCDC177, ALYREF, SOST, ULBP2, UGT2B15
